S0-EE-XGEL_10uM
Homo sapiens, Harmonizome dataset NIBR DRUG-seq U2OS MoA Box Gene Expression Profiles

Dose=10uM, L-Moses, KAT2B, KAT2A inhibitor targeting KAT2B (Novartis, 131698638)

Link: https://pubchem.ncbi.nlm.nih.gov/compound/131698638
Set type: drug perturbation
Association: gene-drug perturbation associations by differential expression of gene following drug perturbation
Measurement: gene expression by RNA-seq

Increased expression (55):
KISS1, ATP6V0B, TGM2, RPL18A, HMGA1, MYL2, RHOG, FAU, HDAC5, RPL31, SYTL3, TIMP1, MVP, RPS29, LSM7, MFSD2B, IFITM3, AP2S1, RPS5, PHPT1, SAA2, MT2A, ALPL, RPS9, COX8A,
C19orf33, ID3, UBC, GUK1, RPL28, SCARA3, RPS15, NNMT, SSR4, APOBEC3B, GAPDH, NDUFA11, MYDGF, ASL, UBA52, RPS3, RPL37A, SCAND1, FAM50A, ARPC1B, MMP9, PLPP2, SNRPD2, KRT18, RPLP1,
ITPA, PHC2, TSPAN4, GRINA, PTP4A3

Decreased expression (24):
S100A10, TPM1, TMSB4X, KRT75, FIP1L1, SPARC, DHRS2, PRAME, HSPA1A, YBX3, ELAVL1, TAF7, NSMCE3, POTEF, TRIM6-TRIM34, GTF2E2, RRM2, STRA6, CLU, FSCN1, TUB, METRNL, SRSF9, NDN
